CRCGN009_HEPG2_24H:K16
Homo sapiens, Harmonizome dataset Carcinogenome Chemical Perturbation Carcinogenicity Signatures

alpha-methyldopa sesquihydrate 5.0 um perturbation at 24 h in HEPG2 (Carcinogenome)

Set type: small molecule perturbation
Association: gene-small molecule perturbation associations by differential expression of gene following small molecule perturbation
Measurement: gene expression by L1000 assay

Increased expression (36):
LCN2 MAP7 CLPX SOCS2 VAV3 GATA3 P4HTM STIMATE DYNLT3 CHMP6 MYLK NOTCH1 MLLT11 GPER1 TIAM1 SNAP25 BACE2 CCDC85B MICALL1 CYCS PMM2 KIFBP NANOS3 NUDT9 MEST
BTK GPATCH8 GNA11 PRAF2 TGFB3 CEMIP2 NOSIP CDK19 CRY1 FCHO1 NFATC4

Decreased expression (23):
TLR4 CCNB2 TARBP1 FGFR4 TIMM9 PCNA NGRN CSK OXA1L CDC20 SLC7A5 LOC124907782 ANKRD10 EIF5 CCDC92 SPAG4 SLC35F2 CHIC2 TRAPPC6A CDK14 ETHE1 HYOU1 RGS2
